RHEBL1
Homo sapiens, CM4AI KOLF21J CRISPRi Gene Perturbation Atlas, Harmonizome

Up-regulated genes (259):
SMIM23, TTLL2, DNM3, RARB, GSDMA, SPACA9, TOP1MT, BHLHA15, FOXP3, SLC2A7, GFAP, STAT5A, CCDC178, PANX2, ABHD1, GPX5, PNMA6A, PRB2, GNLY, GABRB3, SPRR2F, CUZD1, SUCLG1, ABCC12, CH25H,
C2CD4A, ASTL, CFAP47, CDC42EP5, LOC124906010, BHLHE41, TXK, ZNF705A, CALHM5, NUDT18, TTLL8, CFAP20DC, P2RX3, ZNF106, LRPAP1, GPR179, NPRL2, SYNGR4, TLDC2, CARD6, ICA1, USP26, KRTAP5-2, C8orf74, SRL,
HCK, NCOA3, SPATA3, OLFML1, LIN37, CSAG1, OR56A3, RNASE11, NSG2, HDC, ACO2, CLCN2, SP140L, KCNJ5, NONO, BDKRB2, PEAR1, RPP30, SLC26A7, COX7A1, FAM43A, TEX19, ADAM18, TAMALIN, SMIM33,
MRPS16, BAZ2A, ICAM5, DHX36, LYNX1, NUDT15, AKR1D1, OR2F1, PPP1R3C, DES, RUNDC3A, TACR3, PSMB1, SLC22A24, DHH, ECE2, IL33, TLR3, TMEM86B, KMO, S100B, MYZAP, ITIH6, SLC8A3, CLEC6A,
PLCXD2, LRRIQ4, TMEM45B, THAP3, PPP1R14B, SLC16A11, RBMX, DNAI2, SMPX, MMUT, NUTM2F, AURKB, TAPBPL, LRRN4, MAB21L1, KCNA2, RAPGEF3, THPO, CCDC169, PDE6A, RHCG, CHRNA10, VDAC3, PDK4, OR7D4,
CA9, GALR3, TM4SF1, TTC9B, RAMP3, NRCAM, SLC6A20, MYH7B, LMO1, IL17RE, RAB8B, QRFP, ATP5MK, LAMP5, PANK4, LACTB2, TMPRSS4, CST4, GPR137C, IRX4, PTPRO, EIF4G2, RTBDN, ACCS, KLHL1,
SPATA45, SP6, ACTL10, TMPRSS6, CD109, OPALIN, ASPDH, MAEL, NFE2, GRB14, MAGEB2, APBB3, FYB1, PARP3, KPNA5, KIF15, GNG8, ECT2L, C1QTNF8, TMC3, HSH2D, KLHL6, DSG3, CIB3, SMN2,
COL10A1, HEXIM2, MEP1B, NOPCHAP1, TPD52L2, DENND4B, IL1A, RIMBP2, GDF9, ARR3, ALOX15, DEPP1, CCDC200, SHC4, TMSB15C, CLDN24, FCHSD2, HYKK, ANXA2R, CTDSPL, NRM, SNAPC3, ABCC3, BTBD16, ICAM4,
C1orf141, GALC, CCDC42, EMCN, B3GNT4, INSM1, SEPHS1, AKR1B10, VCX, LOC128125816, PAX5, C17orf114, PDLIM2, IDI2, TNIP3, CDKN2B, CRIP2, IHO1, TOMM7, LGALS2, JUNB, PROM2, PSORS1C1, KLK14, LRRC14B,
CATSPERZ, CC2D2B, GLYATL1B, ZNF804B, PIN1, PDE7B, ATP8A1, CTNNA1, NIT2, FOLR2, NTMT2, ACOX2, TSEN34, LILRA4, CCL25, H3C13, PITX3, SCX, GFY, NEK3, ARHGAP15, BAIAP3, CYP2E1, PSD2, TBX6,
TACR2, FOXD1, C3orf22, VWA3A, TAF6L, H2AC1, BRIP1, OSBPL5, TNR
